Gene set: CPC014 A549 6H-BRD-A26199074-10.0
Species: Homo sapiens
Database: Enrichr library LINCS L1000 Chem Pert
Set type: genes differentially expressed after treatment with a drug or compound
Resource: https://clue.io/

Up-regulated or higher (110):
WASHC3, BATF, CALU, C5, ST3GAL6, EIF1AX, C11orf71, ATP2B1, LAP3, NOTCH1, OSBPL7, PAX4, AFF1, AP2S1, SLC26A1, HDAC6, EMC7, DSG2, LAMB4, PHKB, ABI2, SMNDC1, GRM5, IDUA, HNRNPAB,
CA4, SSTR3, ITGB3, ZNF10, PNLIPRP2, EN1, CCDC59, ABCF2, ARID5B, UTP14A, CARMIL1, NR2F6, VEGFA, CREB1, MAP7D1, HDGFL3, TRIM13, AMDHD2, NABP1, ALG12, AKR1B1, XK, UBQLN2, NAXD, MTHFD2,
PPIC, ARHGAP33, CEP104, TMT1A, CCKAR, TAPBPL, CHD8, SIGLEC8, MARS1, FOXC2, PPP1R14B, ATXN2L, ADAM11, COPZ2, PGR, NPC1, EI24, GJB3, UBE2C, LOC145678, CBFA2T2, ARHGAP35, MLEC, CRBN, MNAT1,
FZD3, JPT2, KHDRBS3, ALOX5AP, PMP22, ADAMTS7, ATXN10, FAIM, CCL25, L1CAM, TAF5, HNF4G, NPAS1, CCR9, PMPCA, BCLAF1, ATP11A, ALG8, CD44, SLC3A2, RARB, AQP1, NOS3, SPICE1, FBXL12,
ADH5, EPS8, GPR107, PRCP, GLP2R, HOMER2, SMYD3, CLN8, MAP2K3, NPBWR2

Down-regulated or lower (29):
B3GALT1, ARFRP1, ANK2, PPP1R17, DLK2, BTG3, CTDP1, GATA3, SCARB1, BMAL1, HHEX, ALPL, GTF2IRD1, B4GALT7, FPGS, ASS1, EYA2, USP22, COPB2, EIF3M, COL8A1, ADAM18, ADCY2, CUL4B, BRD4,
ATF4, ADCK2, DHRS2, CIB2
